Organism: Homo sapiens
Source: Enrichr library LINCS L1000 Chem Pert
Set type: genes differentially expressed after treatment with a drug or compound
Resource: https://clue.io/

Up-regulated or higher (92):
- ABCG2 (ATP binding cassette subfamily G member 2 (JR blood group))
- ABHD4 (abhydrolase domain containing 4, N-acyl phospholipase B)
- ANXA4 (annexin A4)
- ARID5B (AT-rich interaction domain 5B)
- ARMCX3 (armadillo repeat containing X-linked 3)
- ASS1 (argininosuccinate synthase 1)
- ATF3 (activating transcription factor 3)
- ATP1B1 (ATPase Na+/K+ transporting subunit beta 1)
- ATP2B4 (ATPase plasma membrane Ca2+ transporting 4)
- ATP9A (ATPase phospholipid transporting 9A)
- BAG2 (BAG cochaperone 2)
- BPIFA1 (BPI fold containing family A member 1)
- BST2 (bone marrow stromal cell antigen 2)
- C3 (complement C3)
- CAPN1 (calpain 1)
- CCL20 (C-C motif chemokine ligand 20)
- CDKN1C (cyclin dependent kinase inhibitor 1C)
- CEACAM5 (CEA cell adhesion molecule 5)
- CEBPD (CCAAT enhancer binding protein delta)
- CFB (complement factor B)
- CNN1 (calponin 1)
- CRISPLD2 (cysteine rich secretory protein LCCL domain containing 2)
- CRYAB (crystallin alpha B)
- CSRP1 (cysteine and glycine rich protein 1)
- CYP1B1 (cytochrome P450 family 1 subfamily B member 1)
- DDR1 (discoidin domain receptor tyrosine kinase 1)
- DHCR24 (24-dehydrocholesterol reductase)
- DMBT1 (deleted in malignant brain tumors 1)
- DRAM1 (DNA damage regulated autophagy modulator 1)
- DUSP10 (dual specificity phosphatase 10)
- EFNA1 (ephrin A1)
- ENO2 (enolase 2)
- EPAS1 (endothelial PAS domain protein 1)
- FBLN1 (fibulin 1)
- FOLR1 (folate receptor alpha)
- FTH1 (ferritin heavy chain 1)
- GADD45B (growth arrest and DNA damage inducible beta)
- GPNMB (glycoprotein nmb)
- GSN (gelsolin)
- H1-2 (H1.2 linker histone, cluster member)
- H2AC6 (H2A clustered histone 6)
- HMOX1 (heme oxygenase 1)
- HSPB8 (heat shock protein family B (small) member 8)
- HSPG2 (heparan sulfate proteoglycan 2)
- ID2 (inhibitor of DNA binding 2)
- IER3 (immediate early response 3)
- IFI27 (interferon alpha inducible protein 27)
- IFITM1 (interferon induced transmembrane protein 1)
- ISG15 (ISG15 ubiquitin like modifier)
- ITGAV (integrin subunit alpha V)
- JAM3 (junctional adhesion molecule 3)
- LCN2 (lipocalin 2)
- LMOD1 (leiomodin 1)
- LTBP3 (latent transforming growth factor beta binding protein 3)
- LUM (lumican)
- MBNL2 (muscleblind like splicing regulator 2)
- MFAP5 (microfibril associated protein 5)
- MUC1 (mucin 1, cell surface associated)
- MUC4 (mucin 4, cell surface associated)
- MYH10 (myosin heavy chain 10)
- NEFH (neurofilament heavy chain)
- NUPR1 (nuclear protein 1, transcriptional regulator)
- NXN (nucleoredoxin)
- OXTR (oxytocin receptor)
- PALLD (palladin, cytoskeletal associated protein)
- PDIA5 (protein disulfide isomerase family A member 5)
- PI3 (peptidase inhibitor 3)
- PIR (pirin)
- PLXND1 (plexin D1)
- PRDX2 (peroxiredoxin 2)
- RARRES2 (retinoic acid receptor responder 2)
- RHOB (ras homolog family member B)
- ROBO1 (roundabout guidance receptor 1)
- SCD (stearoyl-CoA desaturase)
- SCGB1A1 (secretoglobin family 1A member 1)
- SCNN1A (sodium channel epithelial 1 subunit alpha)
- SEL1L3 (SEL1L family member 3)
- SELENOP (selenoprotein P)
- SELENOW (selenoprotein W)
- SERPINF1 (serpin family F member 1)
- SLC1A4 (solute carrier family 1 member 4)
- SLC25A4 (solute carrier family 25 member 4)
- SST (somatostatin)
- ST6GAL1 (ST6 beta-galactoside alpha-2,6-sialyltransferase 1)
- STK26 (serine/threonine kinase 26)
- SULT1A1 (sulfotransferase family 1A member 1)
- TCIM (transcriptional and immune response regulator)
- TNFSF10 (TNF superfamily member 10)
- TNS1 (tensin 1)
- TPD52L1 (TPD52 like 1)
- TSC22D3 (TSC22 domain family member 3)
- WFDC2 (WAP four-disulfide core domain 2)

Down-regulated or lower (143):
ALDH1A3 AREG ARHGAP29 ASF1B ATAD2 AURKB AZGP1 BRCA1 BUB3 CCNA2 CCND1 CDC25A CDC45 CDC6 CDC7 CDCA4 CDK1 CDKN2C CENPU CEP55 CKS1B COQ8A CSE1L CXCL14 DHFR
DKK1 DNAJC9 DONSON DTL DUSP6 EFHD2 EGR3 EMP1 ENC1 ERAP2 EREG ESPL1 ETV1 EXO1 FABP7 FANCG FANCI FBXO5 FEN1 FOSL1 FOXM1 GINS1 GINS2 GTSE1 H2AX
H2AZ1 HBEGF HELLS HJURP HMGA1 HMGB2 HNRNPD IFRD2 IGF2BP3 IL11 JADE2 KIF11 KNTC1 KRT6B LIG1 LMNB1 LPXN MAD2L1 MCM10 MCM2 MCM3 MCM4 MCM5 MCM6 MCM7
MELK MSH2 MTHFD1 MYBL1 NCAPG NCAPG2 NDC80 NEK2 NEMP1 NET1 NETO2 NFE2L3 NPTX2 NRP1 NT5E NUSAP1 PBK PCLAF PCNA PDE4B PHLDA1 PKIA PLAT PLK1 PLK4
PNP POLE2 PRIM1 PSPH RACGAP1 RAD51AP1 RECQL RFC2 RFC3 RFC5 RHOBTB3 RNASEH2A RRM1 RRM2 SERPINE2 SFRP1 SHCBP1 SMC2 SMC4 SOX9 SPC25 SPRY2 SRGN STMN1 STX1A
SUV39H1 TACC3 TFPI2 TIMELESS TLR4 TMEM158 TOP2A TSPAN4 TSPAN5 TTK TWIST1 TYMS UBE2C UBR7 UNG USP1 YKT6 ZWINT

Gene list: LJP005 HS578T 24H-PD-0325901-1.11
